# MGS781 Murine age13wk heart beta1 Gly389 transgenic v WT GSE11887

Organism: Mus musculus
Source: Enrichr library SysMyo Muscle Gene Sets
Set type: genes differentially expressed in disease samples or models against controls
Resource: http://sys-myo.rhcloud.com/

Up-regulated or higher (69):
2310016G11Rik, 2310030G06Rik, 2610028H24Rik, A930005H10Rik, Acta2, Adrb1, Apod, B4galnt1, Bambi, Bloc1s5, Ccl8, Ccn5, Cd24a, Cd52, Cdo1, Chi3l1, Dct, Dusp5, Eno3, Ephx1, Exoc8, Fam229b, Fhl1, Fig4, Fzd2,
Glipr2, Gm10643, Gpr162, Grin2c, H1f2, Heg1, Hspa1l, Inafm2, Irx2, Itgb1bp1, Krt18, Kxd1, Lgals3, Lman1l, Lrrc52, Mt1, Mt2, Nfil3, Nmrk2, Nubp1, Pacrg, Pctp, Pde8a, Pdpn, Phkg1,
Pir, Pla2g5, Popdc3, Ptgis, Pwwp2b, Rgs2, Rpp25, Rtl3, Sh3gl2, Smarcal1, Sord, Sprr1a, Sulf2, Timp1, Tmprss13, Tspyl5, Vim, Zc3h12d, Zcchc3

Study: GSE11887
